Gene set: PPIB
Species: Homo sapiens
Database: Harmonizome dataset CM4AI KOLF21J CRISPRi Gene Perturbation Atlas
Description: peptidylprolyl isomerase B (cyclophilin B). The protein encoded by this gene is a cyclosporine-binding protein and is mainly located within the endoplasmic reticulum. It is associated with the secretory pathway and released in biological fluids. This protein can bind to cells derived from T- and B-lymphocytes, and may regulate cyclosporine A-mediated immunosuppression. Variants have been identified in this protein that give rise to recessive forms of osteogenesis imperfecta. [provided by RefSeq, Oct 2009] (NCBI Entrez Gene Database, 5479)
Set type: gene perturbation
Association: gene-gene perturbation associations by differential expression of gene A following perturbation of gene B
Measurement: gene expression by RNA-seq

Increased expression (210):
ISL2, SOSTDC1, LKAAEAR1, GH1, APOH, LGSN, TAS1R1, TMC2, SSTR1, AADACL3, FFAR4, F2, PADI3, GDNF, AGT, RPS21-DT, CD68, LGALS2, CHCT1, CHI3L2, CD5, SLC6A19, GPR6, SLC22A11, FRMD7,
HPR, DAO, ITK, CFAP99, NKX2-6, RAB44, ZNF436, PTTG2, PVRIG, PDE6C, UCN, RXFP2, TNFSF15, PEAR1, IQCC, PROB1, LRRC37B, KCNJ4, PAX8, UPB1, PNMA5, SERPINE1, SLC5A9, AKR7L, KNG1,
KLRK1, PRICKLE4, TXNDC2, NDST4, GPR151, SPOCK2, SPATA31G1, RPL10L, ZAR1, GPX2, AANAT, CXCL13, ELOVL3, TMIGD1, MLN, WDR64, NHLH1, RIPOR2, LOC122539214, LOC114841035, PNMA6F, NOTCH2NLB, AKR1C8, GSTT4, SPATA46,
MINAR2, CFAP119, CCN5, P3R3URF, ASB9, MIOX, S100B, GJD2, ARMS2, C1QTNF2, KLRF1, TPTE, TLR6, PRKCD, UROC1, AMHR2, MPPED1, IL1R1, XKR3, LY6K, GATA6, RHNO1, SDR16C5, DUSP18, IL16,
PRG4, TIMD4, SAMD11, ANXA10, SLC2A12, IHH, S100Z, KRT222, LCN8, KLF1, WFDC8, KCNF1, CD53, C2CD4D, PCDHGA3, AQP7, DKK4, CLDN34, HSF4, KRT15, CPO, HS3ST6, VAX2, COIL, ZSCAN4,
KCNA6, OPRK1, BAHCC1, MUC13, MORN5, BCL2L15, TRIM7, WNT10B, CCNA1, OPALIN, ADAM18, TEX26, OR52N4, NT5DC4, TF, ITGA10, VWA7, TRHR, SEC14L3, SLC22A24, P2RX2, MRPL12, UNCX, PRPH, SVOP,
BCL2A1, TMEM71, SPAG8, ZNF804A, PRSS21, GPT, NRSN1, C5orf46, NLRP3, MYOZ2, STOML3, ITIH2, SPACA1, LCN12, KCNE4, CRH, C8orf74, NUDT18, NLRP10, OXT, MYO1A, SPHKAP, AHSG, NPAS4, SLC7A4,
LACTBL1, LPAR5, FGF16, KCNJ15, CLCA1, PIK3R4, TBC1D26, BIN2, FGF17, SDSL, THEM5, TMPRSS11D, SNX4, SPAG16, CD96, CITED1, TMEM35B, SLC28A1, SHOX, DPH5, LRRC66, VMA12, L2HGDH, LARGE2, SH3BGR,
RNF138, DNAJC24, BLM, ATG16L2, SMIM24, ABHD5, ETV4, ATP5F1D, MYG1, PLD5

Decreased expression (62):
- S100A16 (S100 calcium binding protein A16)
- OTOA (otoancorin)
- HYPK (huntingtin interacting protein K)
- LOC122526780 (uncharacterized LOC122526780)
- MYBPC1 (myosin binding protein C1)
- UBE2Z (ubiquitin conjugating enzyme E2 Z)
- ZSCAN25 (zinc finger and SCAN domain containing 25)
- CCDC38 (coiled-coil domain containing 38)
- GNRH1 (gonadotropin releasing hormone 1)
- ALDH8A1 (aldehyde dehydrogenase 8 family member A1)
- TMC3 (transmembrane channel like 3)
- ETV2 (ETS variant transcription factor 2)
- STAT3 (signal transducer and activator of transcription 3)
- PPARA (peroxisome proliferator activated receptor alpha)
- KY (kyphoscoliosis peptidase)
- TNIK (TRAF2 and NCK interacting kinase)
- ABCA9 (ATP binding cassette subfamily A member 9)
- LIN28B (lin-28 RNA binding posttranscriptional regulator B)
- MRPL32 (mitochondrial ribosomal protein L32)
- IFIT5 (interferon induced protein with tetratricopeptide repeats 5)
- RIT1 (Ras like without CAAX 1)
- AGTR1 (angiotensin II receptor type 1)
- ACADL (acyl-CoA dehydrogenase long chain)
- MUC16 (mucin 16, cell surface associated)
- NDFIP2 (Nedd4 family interacting protein 2)
- MROH7 (maestro heat like repeat family member 7)
- WBP4 (WW domain binding protein 4)
- PRR35 (proline rich 35)
- EIF4ENIF1 (eukaryotic translation initiation factor 4E nuclear import factor 1)
- SLC17A8 (solute carrier family 17 member 8)
- ACAN (aggrecan)
- PPIB (peptidylprolyl isomerase B)
- SLC23A2 (solute carrier family 23 member 2)
- ADRA2A (adrenoceptor alpha 2A)
- PGM5 (phosphoglucomutase 5)
- CTDSP1 (CTD small phosphatase 1)
- ATG4A (autophagy related 4A cysteine peptidase)
- CBY1 (chibby 1, beta catenin antagonist)
- CENPVL3 (centromere protein V like 3)
- OPLAH (5-oxoprolinase, ATP-hydrolysing)
- DTWD1 (DTW motif tRNA-uridine aminocarboxypropyltransferase 1)
- RNF146 (ring finger protein 146)
- CYB5B (cytochrome b5 type B)
- BATF3 (basic leucine zipper ATF-like transcription factor 3)
- RAD51C (RAD51 paralog C)
- AK3 (adenylate kinase 3)
- TGFBRAP1 (transforming growth factor beta receptor associated protein 1)
- DCHS2 (dachsous cadherin-related 2)
- CCDC148 (coiled-coil domain containing 148)
- WIPI1 (WD repeat domain, phosphoinositide interacting 1)
- DNAJA2 (DnaJ heat shock protein family (Hsp40) member A2)
- NTAN1 (N-terminal asparagine amidase)
- CHCHD3 (coiled-coil-helix-coiled-coil-helix domain containing 3)
- COA3 (cytochrome c oxidase assembly factor 3)
- NFYB (nuclear transcription factor Y subunit beta)
- ARID1A (AT-rich interaction domain 1A)
- PBX1 (PBX homeobox 1)
- HIP1R (huntingtin interacting protein 1 related)
- NMRK2 (nicotinamide riboside kinase 2)
- SLC25A39 (solute carrier family 25 member 39)
- NOP53 (NOP53 ribosome biogenesis factor)
- NUDCD1 (NudC domain containing 1)
